Organism: Homo sapiens
Source: CM4AI KOLF21J CRISPRi Gene Perturbation Atlas, Harmonizome

Up-regulated genes (278):
C10orf90, CATSPERB, CRYBB2, GFAP, MB, ACTRT1, LMF2, ANKRD34A, ATP10B, COL5A2, TRAPPC13, RP1, GOLGA6B, GNA15, KCNA6, GEMIN6, ATP13A5, SPATA31A1, CCDC187, TNFRSF9, C16orf54, TUBB1, COX7B2, PFDN5, OR8D4,
ANGPTL8, MARCHF7, RGL3, SPMIP9, LGALS14, ISM2, ABHD15, CHAD, BTRC, PAX5, FAM13B, TMEM229A, REXO1, FNDC8, BRICD5, IQCE, FBXO38, IL5, CXCL1, TNS4, RPS15, ACSM4, INPP5D, CACNB3, DAZL,
NHLH1, CELA2A, BPGM, EBP, SEMA4F, PDYN, EEF1A1, SRP9, LCT, SLC28A3, FAM222A, PHACTR3, LCN10, INSM2, METTL9, METTL6, GRAPL, SPAG8, NXF2B, ACSL5, SHD, C19orf67, SLC26A4, KLK2, HPCAL4,
LPXN, CYP24A1, SPEM1, DDTL, ABCC11, TSHZ3, FRRS1, SENP2, BMX, LRRC4C, LRRC74A, PIK3CD, RPS6KA2, TMPRSS11E, ZNF195, PKP1, C1orf87, GPR83, CCDC198, ACKR2, CD80, RUNX3, KLHL22, ASB9, AKR1B15,
ARID5A, MROH5, MEOX2, DUOX1, ITPKA, VIL1, ANKRD40, SP140L, CDKN2D, INHBB, MMP3, THBD, GOLGA8K, NRSN1, OR2AG1, LRRC4, LMOD1, KLK11, PEAR1, FNDC9, CD109, GCKR, CFAP65, SACK1A, PDZD9,
LTF, FSAF1, PARP9, GPBAR1, NFE2, DHRSX, AMIGO3, SMCO1, DND1, IER5L, KEL, PEX13, TWIST1, SAMD5, F2RL2, LBX2, OOSP3, IFT20, PLA2G10, RTN4RL1, CSNK2A2IP, SPDYE6, KCNS1, SMTNL1, PPP4R3A,
WDFY4, CMKLR1, ALOX15, SULT2A1, KRT86, STX11, SOX30, LAMB4, AMBN, CYP1A2, DMBX1, FNDC1, TMEM134, SV2B, LRRC10B, FOSB, SAMD9, SPEGNB, ASPA, LOC124902436, OR2B6, YTHDF1, SORCS3, LOC124902694, PCDHB9,
ANGPTL5, PDE6C, KIF4B, CDKL3, CRHR1, CELA2B, CFAP206, DOK3, OR2A12, CX3CL1, RAB17, DLX4, HNRNPA1, BZW2, LOC107986837, CCL27, CXorf58, RAD51C, NR5A1, CLDN16, PTGER1, PRAP1, NIBAN3, PTBP2, CALCRL,
CLRN2, SERPINA5, PRDM1, KIF12, MAPK13, SYCP1, PRR18, SHOX, MTTP, NMNAT2, PLVAP, AURKA, SPDYE11, TMX2, NTM, ASB17, ACKR4, CEP83, DQX1, OR52E5, ASAH2B, PNOC, RNPC3, HPD, LBHD1,
MCHR1, FHOD1, POSTN, GPR20, ASCC3, ACAP1, SFRP5, POU4F1, ACKR3, OR2A14, GHRH, SCG2, DNAJC5G, CLDN5, OPTC, DHX36, CCR6, ACR, CA4, SPINK14, S100A14, CYP2B6, CLCN4, RXFP2, PODNL1,
STARD13, KCTD4, SLC17A3, IFNLR1, ANKRD40CL, RPIA, GLYAT, COL6A5, PLB1, DENND4A, TUBA3D, CLEC3A, TMEM225B, H2BC1, C9, RPS9, AQP4, FAM221B, C1GALT1C1L, RARS1, TTC16, CFAP54, CLN8, FGFR2, CTRC,
TBX15, ZNF549, TMIE

Silenced gene: EAPP
